Gene list: BB-00-UK69_1uM
Species: Homo sapiens
Database: Harmonizome dataset NIBR DRUG-seq U2OS MoA Box Gene Expression Profiles
Description: Dose=1uM, Metyrapone, Cytochrome P450 CYP11B1 (Steroid 11-beta Hydroxylase) Inhibitors;Mineralocorticoid Receptor (MR) Antagonists;11-beta-Hydroxysteroid Dehydrogenase Type 1 (11beta-HSD1) Inhibitors targeting CYP11B1, HSD11B1, NR3C2 (Novartis, 4174)
Link: https://pubchem.ncbi.nlm.nih.gov/compound/4174
Set type: drug perturbation
Association: gene-drug perturbation associations by differential expression of gene following drug perturbation
Measurement: gene expression by RNA-seq

Decreased expression (1):
- LDLR (low density lipoprotein receptor)
